CPC018 A549 6H-u-0126-10.0
Homo sapiens, Enrichr library LINCS L1000 Chem Pert

Set type: genes differentially expressed after treatment with a drug or compound
Resource: https://clue.io/

Up-regulated or higher (62):
AAGAB, AGPAT5, AKAP8L, APOOL, ATXN2L, C2CD5, C5, CAST, CBLL1, CCDC25, CCDC30, CD40, CDK13, CLCNKB, COCH, CYP2W1, DBP, DDB2, DPM3, DTNA, DYRK2, EDA, EHD2, EI24, GOLGA2,
HAB1, HTR3A, HUS1, IGF2R, IGHM, IL27RA, INVS, JMJD7, MAGOHB, MAPKBP1, MEIS3P1, MSX1, NPBWR2, NPEPL1, NPY, NSUN6, PIP4K2A, PKLR, PMP22, PRKX, PTK2B, REEP4, RFX1, RGS9, RPA1,
RREB1, RTN3, SCYL3, TAF4, TCP10L, TM4SF1, TM9SF1, WNT7A, WSB2, XK, ZPBP, ZRSR2

Down-regulated or lower (30):
ABCA5, ABCA6, ACSBG1, AMACR, AQP1, ASPH, ATPAF2, AURKA, BAG3, BHLHE40, CA4, CACNB1, CARMIL1, CCDC33, CCDC40, CCL18, CD69, CDC40, DDX3X, EHD1, FAM149A, FKBP4, H3C8, HDAC6, IL4R,
KLK8, SESN1, SH3BP5, TMCO1, ZSCAN18
